Organism: Homo sapiens
Source: Enrichr library LINCS L1000 Chem Pert
Set type: genes differentially expressed after treatment with a drug or compound
Resource: https://clue.io/

Up-regulated or higher (203):
AAMDC, ABAT, ABCC6, ABCG1, ACACB, ADAMDEC1, ADH1C, AGR2, AIF1, AKAP7, ALDH1A1, AMACR, ANK3, ANKRD10, ANPEP, AOC1, ARHGEF6, ARL6IP5, ARMCX1, ATP6V0E1, ATP9A, ATRX, AUH, BASP1, BAZ2B,
BDH2, BECN1, BTG1, BTG2, C2CD5, CALML4, CAMK2N1, CAPG, CASP7, CAT, CBLB, CCDC92, CCL8, CCNG2, CDH17, CDK19, CDKN1C, CDKN2C, CFB, CHMP1B, CHMP2A, CITED2, CLDN3, CLINT1, CLK4,
CP, CREBL2, CRYAB, CTSA, CXCL13, CYP1A1, DDX17, DDX3Y, DECR1, DEFB1, EFNA1, EPHA3, ERBB2, ERBB3, ETNK1, FCGBP, FOXO3, FOXO4, FUCA1, FXYD2, FXYD3, FZD2, GADD45A, GOLPH3L, GPATCH8,
GPX3, GRN, GSN, GSTA4, H2AC25, H2BC5, HBP1, HECA, HES1, HEXIM1, HLA-DQA1, HLA-E, HMOX1, HOOK2, HOXA5, HSD17B11, HSPB1, IDH1, IDS, IGBP1, ISCU, ISG20, ITM2A, KLHDC2, KLHL24,
LAMP2, LCN2, LCP2, LXN, LY75, MAFB, MAGED2, MAN1C1, MAOA, MAP3K8, MB, MGST3, MPPE1, MSRB2, MVP, MYL6B, MYLIP, N4BP2L2, NDUFA3, NEB, NEU1, NNT, NOTCH2NLA, NPC2, NRIP1,
NUPR1, OLFM4, OPTN, PBLD, PBXIP1, PDCD4, PDZK1, PDZK1IP1, PHACTR2, PHYH, PIK3IP1, PIK3R1, PIK3R3, PLAAT4, PLAGL1, PNRC1, PPIC, PROM1, PRR15L, PRSS8, PTGER4, PTPRF, QPRT, RAB40B, RAB9A,
RARRES1, RASSF4, RETREG1, RNF103, SCNN1A, SCPEP1, SECISBP2L, SELENBP1, SELENOP, SEMA6A, SEPHS2, SERPINA1, SESN1, SH3BGRL, SI, SIDT2, SLC26A2, SLC3A1, SLC44A4, SLC4A4, SLC67A1, SLPI, SMARCD3, SMPDL3A, SNX2,
SOX4, SPINK1, SRSF11, SSR4, SULT1A1, SULT1C2, TAX1BP3, TCTA, TFF3, TMEM59, TNFSF10, TOX3, TPD52L1, TPP1, TSC22D3, TSPAN31, TSPAN6, TTC39A, TUBA1A, TXNIP, UBL3, UCP2, USP3, VPS13B, WFDC2,
YPEL5, ZKSCAN1, ZNF277

Down-regulated or lower (166):
FASN, CCNA2, SLC7A5, LMNB2, TMEM158, GINS1, TFRC, GINS2, CEP55, CHEK2, HJURP, ENC1, SQLE, SLC25A15, PAX5, HLA-DRA, PRIM1, CCDC86, TMF1, EFEMP1, MYC, DUSP6, GARS1, RFC5, LRP8,
MSH2, CLC, MCM4, KCTD12, NOLC1, CTPS1, AHSA1, EMP1, TMPO, COL10A1, CDCA4, SLC5A6, THBS2, CCDC85B, NCAPH, DSCC1, BUB1, SLC25A32, CPE, ELOVL6, ALDOA, TRIP13, HK1, FST, ENO1,
IFRD2, RAD51, WDR12, PHLDA1, EIF1AX, RFC4, TFPI2, IER3, UPP1, RIOX2, VCAN, TWNK, IARS1, SRM, C1QBP, PAICS, PPAT, DKC1, ARHGDIA, CTNNAL1, MCM6, CDC6, DDX21, ODC1, ITGB5,
RFC2, EREG, MCM7, DKK1, MCM5, PSAT1, GRWD1, CHAC1, CAV1, HSPA8, HSP90AB1, MTHFD1, UCHL5, PLK1, PYCR1, NME1, AEBP1, CBFB, THBS1, SLC43A3, SPARC, ATAD2, BPHL, NOP56, ABCE1,
EIF4A1, TRAP1, CD74, TMX2, HSP90AA1, MAD2L1, MYBL2, RRM2, MYBL1, DKK3, TIPIN, WARS1, LDLR, OIP5, RANGAP1, SERPINE2, FABP5, CENPU, HLA-DPA1, CEMIP, NOP16, TUBB2A, PNO1, IGL, FEN1,
RRS1, MELK, FOSL1, BYSL, IMP4, SFRP1, MAP3K5, NEK2, CSRP1, CHEK1, PUM3, EXO1, AGPAT5, CD320, ANXA1, MTHFD2, HPRT1, DTL, SIGMAR1, CDC45, SLC7A11, IL13RA2, BRCA1, ASNS, ECT2,
BOP1, POLR1G, CDK1, RFC3, POLE2, CYCS, MRTO4, MCM10, XIST, CDC25A, MAL, BIRC5, FANCG, HSPD1, UBE2S, PUS7

Set: LJP007 HT29 24H-PD-0325901-10
